BRD-K93725829_ERK inhibitor 11e_U937_6.0_h_0.5_um
Homo sapiens, Harmonizome dataset LINCS L1000 CMAP Signatures of Differentially Expressed Genes for Small Molecules

Set type: small molecule perturbation
Association: gene-small molecule associations by differential expression of gene following small molecule perturbation
Measurement: gene expression by L1000 assay

Increased expression (75):
- REG1B (regenerating family member 1 beta)
- NT5E (5'-nucleotidase ecto)
- SOX9 (SRY-box transcription factor 9)
- CLCA2 (chloride channel accessory 2)
- GREM1 (gremlin 1, DAN family BMP antagonist)
- SPARC (secreted protein acidic and cysteine rich)
- CD55 (CD55 molecule (Cromer blood group))
- AQP3 (aquaporin 3 (Gill blood group))
- DNAJB6 (DnaJ heat shock protein family (Hsp40) member B6)
- CA12 (carbonic anhydrase 12)
- MPO (myeloperoxidase)
- RAI14 (retinoic acid induced 14)
- FOXF1 (forkhead box F1)
- LMO3 (LIM domain only 3)
- IPO13 (importin 13)
- FGFR2 (fibroblast growth factor receptor 2)
- ID3 (inhibitor of DNA binding 3)
- SH3BGRL (SH3 domain binding glutamate rich protein like)
- KLF5 (KLF transcription factor 5)
- PPOX (protoporphyrinogen oxidase)
- EGLN3 (egl-9 family hypoxia inducible factor 3)
- PEG10 (paternally expressed 10)
- SPINK4 (serine peptidase inhibitor Kazal type 4)
- IL13RA1 (interleukin 13 receptor subunit alpha 1)
- SCRG1 (stimulator of chondrogenesis 1)
- CD74 (CD74 molecule)
- GPRC5A (G protein-coupled receptor class C group 5 member A)
- ELL2 (elongation factor for RNA polymerase II 2)
- EYA1 (EYA transcriptional coactivator and phosphatase 1)
- FN1 (fibronectin 1)
- SCNN1A (sodium channel epithelial 1 subunit alpha)
- TPD52 (tumor protein D52)
- AUTS2 (activator of transcription and developmental regulator AUTS2)
- SHB (SH2 domain containing adaptor protein B)
- MEIS2 (Meis homeobox 2)
- DEFA5 (defensin alpha 5)
- IRAG2 (inositol 1,4,5-triphosphate receptor associated 2)
- GPC4 (glypican 4)
- C1orf116 (chromosome 1 open reading frame 116)
- CNOT4 (CCR4-NOT transcription complex subunit 4)
- IL33 (interleukin 33)
- MUC2 (mucin 2, oligomeric mucus/gel-forming)
- TKTL1 (transketolase like 1)
- ITM2C (integral membrane protein 2C)
- FABP4 (fatty acid binding protein 4)
- TNS3 (tensin 3)
- AKR1C3 (aldo-keto reductase family 1 member C3)
- WNT5B (Wnt family member 5B)
- CITED2 (Cbp/p300 interacting transactivator with ED-rich tail 2)
- FOXG1 (forkhead box G1)
- BLNK (B cell linker)
- CADM1 (cell adhesion molecule 1)
- RPS6KA2 (ribosomal protein S6 kinase A2)
- ABCG1 (ATP binding cassette subfamily G member 1)
- FZD7 (frizzled class receptor 7)
- SEMA3C (semaphorin 3C)
- EPAS1 (endothelial PAS domain protein 1)
- ZNF395 (zinc finger protein 395)
- HEY1 (hes related family bHLH transcription factor with YRPW motif 1)
- TRIB2 (tribbles pseudokinase 2)
- RGCC (regulator of cell cycle)
- CDK6 (cyclin dependent kinase 6)
- H2BC8 (H2B clustered histone 8)
- MECOM (MDS1 and EVI1 complex locus)
- SCD5 (stearoyl-CoA desaturase 5)
- IGFBP7 (insulin like growth factor binding protein 7)
- GAS6 (growth arrest specific 6)
- TRIM2 (tripartite motif containing 2)
- PTGS2 (prostaglandin-endoperoxide synthase 2)
- TGFBI (transforming growth factor beta induced)
- TFAP2B (transcription factor AP-2 beta)
- 1060P11.3
- THSD7A (thrombospondin type 1 domain containing 7A)
- FGFR1 (fibroblast growth factor receptor 1)
- ADM (adrenomedullin)

Decreased expression (55):
- MARCKS (myristoylated alanine rich protein kinase C substrate)
- MARCKSL1 (MARCKS like 1)
- PTX3 (pentraxin 3)
- SERPINH1 (serpin family H member 1)
- ATP6V1D (ATPase H+ transporting V1 subunit D)
- AGT (angiotensinogen)
- HOMER1 (homer scaffold protein 1)
- XPO7 (exportin 7)
- SORD (sorbitol dehydrogenase)
- CCL2 (C-C motif chemokine ligand 2)
- RBP1 (retinol binding protein 1)
- TRBC1 (T cell receptor beta constant 1)
- PDZK1IP1 (PDZK1 interacting protein 1)
- RRS1 (regulator of ribosome synthesis 1)
- EIF1AY (eukaryotic translation initiation factor 1A Y-linked)
- NAAA (N-acylethanolamine acid amidase)
- RCN1 (reticulocalbin 1)
- GTPBP8 (GTP binding protein 8)
- CRISPLD2 (cysteine rich secretory protein LCCL domain containing 2)
- KRT7 (keratin 7)
- LAMA2 (laminin subunit alpha 2)
- CELF2 (CUGBP Elav-like family member 2)
- CRYAB (crystallin alpha B)
- AP1S2 (adaptor related protein complex 1 subunit sigma 2)
- GBP1 (guanylate binding protein 1)
- RAB2A (RAB2A, member RAS oncogene family)
- BIN1 (bridging integrator 1)
- CCL5 (C-C motif chemokine ligand 5)
- BEX3 (brain expressed X-linked 3)
- PHACTR2 (phosphatase and actin regulator 2)
- TNFRSF10B (TNF receptor superfamily member 10b)
- NUP98 (nucleoporin 98 and 96 precursor)
- DCN (decorin)
- PDLIM5 (PDZ and LIM domain 5)
- EFS (embryonal Fyn-associated substrate)
- LEPROTL1 (leptin receptor overlapping transcript like 1)
- EXOSC4 (exosome component 4)
- UBXN8 (UBX domain protein 8)
- COBL (cordon-bleu WH2 repeat protein)
- FBXL5 (F-box and leucine rich repeat protein 5)
- ME1 (malic enzyme 1)
- PHLDA2 (pleckstrin homology like domain family A member 2)
- CKAP4 (cytoskeleton associated protein 4)
- DDX3Y (DEAD-box helicase 3 Y-linked)
- IL6ST (interleukin 6 cytokine family signal transducer)
- EGR2 (early growth response 2)
- CHPT1 (choline phosphotransferase 1)
- EGR3 (early growth response 3)
- WASHC4 (WASH complex subunit 4)
- FBXO21 (F-box protein 21)
- KDM5D (lysine demethylase 5D)
- THBS2 (thrombospondin 2)
- EVL (Enah/Vasp-like)
- IGF1R (insulin like growth factor 1 receptor)
- IL32 (interleukin 32)
